Organism: Homo sapiens
Source: Harmonizome dataset LINCS L1000 CMAP Signatures of Differentially Expressed Genes for Small Molecules
Set type: small molecule perturbation
Association: gene-small molecule associations by differential expression of gene following small molecule perturbation
Measurement: gene expression by L1000 assay

Increased expression (59):
- 1060P11.3
- ABCG1 (ATP binding cassette subfamily G member 1)
- ADRB2 (adrenoceptor beta 2)
- AGR2 (anterior gradient 2, protein disulphide isomerase family member)
- ARHGAP29 (Rho GTPase activating protein 29)
- ATP2B4 (ATPase plasma membrane Ca2+ transporting 4)
- ATP2C2 (ATPase secretory pathway Ca2+ transporting 2)
- BBS1 (Bardet-Biedl syndrome 1)
- BCAM (basal cell adhesion molecule (Lutheran blood group))
- BLNK (B cell linker)
- CCDC28A (coiled-coil domain containing 28A)
- CDKN1C (cyclin dependent kinase inhibitor 1C)
- CEACAM5 (CEA cell adhesion molecule 5)
- CEACAM6 (CEA cell adhesion molecule 6)
- CITED2 (Cbp/p300 interacting transactivator with ED-rich tail 2)
- COLEC12 (collectin subfamily member 12)
- DAB2 (DAB adaptor protein 2)
- DDIT4 (DNA damage inducible transcript 4)
- EAPP (E2F associated phosphoprotein)
- ELAPOR1 (endosome-lysosome associated apoptosis and autophagy regulator 1)
- GALNT12 (polypeptide N-acetylgalactosaminyltransferase 12)
- GDF15 (growth differentiation factor 15)
- GRN (granulin precursor)
- H2AC6 (H2A clustered histone 6)
- H2BC5 (H2B clustered histone 5)
- HEBP1 (heme binding protein 1)
- IFITM1 (interferon induced transmembrane protein 1)
- ITGAM (integrin subunit alpha M)
- KLHL24 (kelch like family member 24)
- KRT18 (keratin 18)
- MLPH (melanophilin)
- MME (membrane metalloendopeptidase)
- MTUS1 (microtubule associated scaffold protein 1)
- MVP (major vault protein)
- NUPR1 (nuclear protein 1, transcriptional regulator)
- OBSL1 (obscurin like cytoskeletal adaptor 1)
- ORAI3 (ORAI calcium release-activated calcium modulator 3)
- PCCA (propionyl-CoA carboxylase subunit alpha)
- PCMTD2 (protein-L-isoaspartate (D-aspartate) O-methyltransferase domain containing 2)
- PLA2G2A (phospholipase A2 group IIA)
- PRSS8 (serine protease 8)
- RASSF4 (Ras association domain family member 4)
- RNASE1 (ribonuclease A family member 1, pancreatic)
- RPS6KA2 (ribosomal protein S6 kinase A2)
- SCNN1A (sodium channel epithelial 1 subunit alpha)
- SECISBP2L (SECIS binding protein 2 like)
- SEPHS2 (selenophosphate synthetase 2)
- SH3YL1 (SH3 and SYLF domain containing 1)
- SLC12A2 (solute carrier family 12 member 2)
- SLC67A1 (solute carrier family 67 member 1)
- SPP1 (secreted phosphoprotein 1)
- STEAP1 (STEAP family member 1)
- TFF3 (trefoil factor 3)
- TMEM268 (transmembrane protein 268)
- TNNT1 (troponin T1, slow skeletal type)
- TOM1L1 (target of myb1 like 1 membrane trafficking protein)
- TRPM4 (transient receptor potential cation channel subfamily M member 4)
- TXNIP (thioredoxin interacting protein)
- XBP1 (X-box binding protein 1)

Decreased expression (54):
ACSL4, AKR1B10, AKR1C1, AKR1C2, AKR1C3, ATAD2, BEX1, BIRC5, BTG3, CA12, CCL2, CCNA2, CCNF, CD24, CD52, CDC25A, CDK1, CTPS1, CXADR, CXCL13, DUSP2, EMP1, FGG, FOS, GAL,
GLIPR1, GNAS, GPC3, ID1, INA, KRT15, KRT17, KRT5, KYNU, LUM, MAFF, MAPK6, MSMO1, NELL2, PFKP, PLK1, RCAN2, RRM2, SDC2, SERPINA1, SFN, SLPI, SRM, STMN2, TUBA4A,
UBE2C, UBE2S, XIST, YKT6

Gene set: BRD-A58767537_afatinib_SKBR3_24_h_1.11_um
